obatoclax
Homo sapiens, Harmonizome dataset LINCS L1000 CMAP Chemical Perturbation Consensus Signatures

Set type: small molecule perturbation
Association: gene-small molecule associations by differential expression of gene following small molecule perturbation
Measurement: gene expression by L1000 assay

Increased expression (12):
- ALDOC (aldolase, fructose-bisphosphate C)
- INSIG1 (insulin induced gene 1)
- ACAT2 (acetyl-CoA acetyltransferase 2)
- SCD (stearoyl-CoA desaturase)
- FDPS (farnesyl diphosphate synthase)
- DHCR7 (7-dehydrocholesterol reductase)
- MSMO1 (methylsterol monooxygenase 1)
- FADS1 (fatty acid desaturase 1)
- NPC1 (NPC intracellular cholesterol transporter 1)
- LSS (lanosterol synthase)
- CYP51A1 (cytochrome P450 family 51 subfamily A member 1)
- FDFT1 (farnesyl-diphosphate farnesyltransferase 1)
